AD-37-DF79_1uM
Homo sapiens, Harmonizome dataset NIBR DRUG-seq U2OS MoA Box Gene Expression Profiles

Dose=1uM, mGluR4-PAM-1, MGLUR4 positive allosteric modulator targeting GRM4 (Novartis, 46836562)

Link: https://pubchem.ncbi.nlm.nih.gov/compound/46836562
Set type: drug perturbation
Association: gene-drug perturbation associations by differential expression of gene following drug perturbation
Measurement: gene expression by RNA-seq

Increased expression (2):
- RHOG (ras homolog family member G)
- TNNT1 (troponin T1, slow skeletal type)

Decreased expression (7):
- RPL11 (ribosomal protein L11)
- RPS14 (ribosomal protein S14)
- JPT1 (Jupiter microtubule associated homolog 1)
- TIMP1 (TIMP metallopeptidase inhibitor 1)
- UBA52 (ubiquitin A-52 residue ribosomal protein fusion product 1)
- MRPL54 (mitochondrial ribosomal protein L54)
- PRADC1 (protease associated domain containing 1)
